Organism: Homo sapiens
Source: Enrichr library LINCS L1000 Chem Pert
Set type: genes differentially expressed after treatment with a drug or compound
Resource: https://clue.io/

Up-regulated or higher (52):
- AARS1 (alanyl-tRNA synthetase 1)
- ARG2 (arginase 2)
- ARHGEF2 (Rho/Rac guanine nucleotide exchange factor 2)
- ASNS (asparagine synthetase (glutamine-hydrolyzing))
- ATF4 (activating transcription factor 4)
- BBX (BBX high mobility group box domain containing)
- CAB39 (calcium binding protein 39)
- CAMK2N1 (calcium/calmodulin dependent protein kinase II inhibitor 1)
- CARS1 (cysteinyl-tRNA synthetase 1)
- CBS (cystathionine beta-synthase)
- CCND2 (cyclin D2)
- CHN2 (chimerin 2)
- DDIT3 (DNA damage inducible transcript 3)
- DDIT4 (DNA damage inducible transcript 4)
- DNAJC6 (DnaJ heat shock protein family (Hsp40) member C6)
- EIF4EBP1 (eukaryotic translation initiation factor 4E binding protein 1)
- FTH1 (ferritin heavy chain 1)
- GARS1 (glycyl-tRNA synthetase 1)
- GSE1 (Gse1 coiled-coil protein)
- MAOA (monoamine oxidase A)
- MBP (myelin basic protein)
- MT1F (metallothionein 1F)
- MT1G (metallothionein 1G)
- MT1HL1 (metallothionein 1H like 1)
- MT1M (metallothionein 1M)
- MT1X (metallothionein 1X)
- MTHFD2 (methylenetetrahydrofolate dehydrogenase (NADP+ dependent) 2, methenyltetrahydrofolate cyclohydrolase)
- MYO10 (myosin X)
- NIBAN1 (niban apoptosis regulator 1)
- PCK2 (phosphoenolpyruvate carboxykinase 2, mitochondrial)
- PDE4DIP (phosphodiesterase 4D interacting protein)
- PHGDH (phosphoglycerate dehydrogenase)
- PIK3R1 (phosphoinositide-3-kinase regulatory subunit 1)
- PLAAT4 (phospholipase A and acyltransferase 4)
- PSAT1 (phosphoserine aminotransferase 1)
- PTGDS (prostaglandin D2 synthase)
- RPL39L (ribosomal protein L39 like)
- RXYLT1 (ribitol xylosyltransferase 1)
- SARS1 (seryl-tRNA synthetase 1)
- SFTPB (surfactant protein B)
- SLC1A4 (solute carrier family 1 member 4)
- SLC39A8 (solute carrier family 39 member 8)
- SLC7A11 (solute carrier family 7 member 11)
- SNAP25 (synaptosome associated protein 25)
- SNHG32 (small nucleolar RNA host gene 32)
- SPOCK2 (SPARC (osteonectin), cwcv and kazal like domains proteoglycan 2)
- SRSF7 (serine and arginine rich splicing factor 7)
- STEAP1 (STEAP family member 1)
- TES (testin LIM domain protein)
- TRIB3 (tribbles pseudokinase 3)
- TXNIP (thioredoxin interacting protein)
- YARS1 (tyrosyl-tRNA synthetase 1)

Down-regulated or lower (36):
NPY1R, RGS4, AZGP1, CILP, COL1A1, HMGCS1, MSMO1, CELSR1, COL5A2, PLAT, TAGLN, SQLE, ACLY, SOX4, CXCL14, KCTD12, COG7, TGFBI, IDI1, PLK1, HBB, GREM1, HSPA6, FABP4, CA12,
CD24, GJA1, PCSK5, CLIC3, VCAN, COL6A3, FDFT1, COL1A2, CD36, AHNAK2, S100A8

Gene set: LJP005 HEPG2 24H-pelitinib-0.37
